# OTUD1

Organism: Homo sapiens
Source: CM4AI KOLF21J CRISPRi Gene Perturbation Atlas, Harmonizome

Up-regulated genes (205):
ACSBG1, ADAMTSL5, ADRA1B, AKR1B10, ANAPC16, ARHGDIG, ARL6IP5, ATP6V0D2, BBS2, BCL7B, BHLHE22, BTG1, BTG3, C11orf65, C16orf78, C1orf52, C20orf144, C20orf204, C2CD4A, CAPS, CARNMT1, CCDC33, CCN3, CCR4, CD300LG,
CDH22, CELF3, CHRNB3, CLDN5, CNKSR2, CNOT9, COG4, COL19A1, CPNE1, CRB1, CTRC, CYLC1, CYP26C1, DCHS2, DDX4, DEPP1, DHRS9, DIRAS2, DMRTC1B, DUSP29, ELAVL4, EVI2A, FAR1, FOXS1, FTCD,
FUT6, GBP4, GDPD3, GFPT2, GJB1, GJB4, GLP1R, GNLY, GOLGA8O, GPR50, GPR55, GUCY2F, HBE1, HES7, HMGB4, HMSD, HPGDS, HSPA6, IL17B, IL17REL, IL36R, ILF3, IRX1, ISCU, ITGBL1,
ITIH4, KAZALD1, KBTBD8, KCNS2, KLF17, KLRK1, LDAH, LMTK3, LOX, LRRC59, MAB21L2, MAGEB18, MAGEB2, MARCKS, MCTP1, MED1, MEP1A, MEX3A, MIER3, MLLT3, MOS, MRPS11, MS4A4E, MYBPC1, MYBPHL,
MYOCOS, MYOM3, NCR3, NDST4, NEUROD2, NFATC2, NLRP10, NOL12, NPAP1, NPC1L1, NPIPB8, NPPA, NT5M, NUTM2A, NXNL1, OCIAD2, OCM, OR2B6, OR56B2, OR8H1, OTP, OTUD6A, P2RX3, PAIP1, PALMD,
PCDHA3, PCDHGB4, PDCD1, PER1, PHACTR3, PKD2L1, PLAAT4, POLR2J, POTEI, PPP1CA, PRG4, PRPS2, PRR29, PRSS38, RALGAPA2, RGS21, RHEX, RNASE10, RNASE9, RNF133, RPL39L, RRAD, S100A14, SBSN, SDC1,
SELL, SERPINA11, SERPINA12, SERPIND1, SETD9, SH3GL2, SLC12A3, SLC25A31, SLC2A4RG, SLC33A1, SLCO1B3, SMCO1, SMYD4, SOAT2, SPMIP3, SPOCK1, SPPL3, STMN4, STOX2, STRC, SULT1A4, SULT6B1, SV2C, SYCP1, SYNE3,
TARM1, TAS2R3, TBC1D28, TCAF2, TERB2, TEX55, THAP9, TLR8, TLX2, TMEM222, TMEM268, TMEM82, TMEM89, TNFRSF19, TNP2, TOPAZ1, TRPV6, TUBAL3, TXNDC8, UMOD, UROC1, VANGL1, YPEL4, ZAR1, ZMYND19,
ZNF436, ZNF668, ZNF696, ZNF726, ZNF793
